Gene list: CPC006 SW948 6H-BRD-K41859756-10.0
Species: Homo sapiens
Database: Enrichr library LINCS L1000 Chem Pert
Set type: genes differentially expressed after treatment with a drug or compound
Resource: https://clue.io/

Up-regulated or higher (71):
H1-10, ATG4A, LCN2, ACTG1, RPL18, EPN2, CD40, SLC38A7, KLHL21, MELK, FAM184A, SMARCD2, PLXNB1, PPARG, ASGR2, CTTN, SLC3A2, PHGDH, APOC4, ENSA, NPHS1, ADH5, MSX1, DECR2, CRY2,
APOD, POLG2, COQ8A, SLC22A1, PKP3, POLR3F, RITA1, LETM1, WIPI1, ITSN1, PLS1, DICER1, ZNF586, AURKA, CCDC144A, SNCA, SERPINB3, HSP90B1, PRKAG2, POP5, SLC38A6, JUN, C5, ASH1L, BRCA2,
SLC30A10, GM2A, CD24, PLXDC1, PLXNA1, PODXL, NQO2, DNAJC9, SPINK2, ADA, IDH2, RPA2, ATN1, CCL25, STIMATE, PPP1R14B, CASP10, ITGA10, RNASEH2A, SRPK3, RIMS2

Down-regulated or lower (64):
ATXN10, AQP1, CDK5RAP3, CYP51A1, BBIP1, ASPH, EIF4E, DYRK1B, KLF3-AS1, CCL5, AMDHD2, ZNF10, ANO10, GPR65, CPN2, BRD4, ADAM17, SRPRB, SRPK1, ATP2C1, HTATSF1, CLEC4M, CLDN7, GRM7, LOC100507009,
ARID5B, ERBB3, GSK3A, HCN2, AP3S2, CCDC40, CARMIL1, NALF2, CCDC121, EMC7, BLTP1, AKT1, CSF2RA, ASAH1, NUDT21, DOP1A, HNRNPM, HLA-DRA, EIF1B, XBP1, JADE2, BZW1, ACSBG1, ITFG2, DCAF6,
COPZ1, ACAA2, FBXL12, CCHCR1, ARHGEF10, HOXA11, SH3BP5, NOP14-AS1, DICER1, EHMT1, PHKB, FHL1, APC2, AHNAK
